A549 OFLOXACIN 10NM 72H
Homo sapiens, Enrichr library Sciplex Drug Perturbation Signatures 2025

Set type: genes differentially expressed after treatment with a drug or compound
Resource: https://jaspar.elixir.no/

Up-regulated or higher (500):
ABCC3, ABCC4, ACACA, ADAM10, ADCY9, ADRA1B, AFG1L, AGFG2, AHI1, AK1, AKR1B1, AKR1C1, AKT3, ANK3, ANKAR, ANKIB1, ANKRD17, ANKRD30A, ANKS1B, ANO6, APBB2, APP, APPBP2, AREL1, ARF4,
ARHGAP18, ARHGAP24, ARHGAP26, ARHGAP5, ARID2, ARL15, ARMH3, ASCC2, ASPH, ATF7IP2, ATG7, ATOSA, ATP1B1, ATXN1, AUTS2, B4GALT1, BAZ2A, BAZ2B, BCAS1, BCAS3, BCAT2, BICC1, BICDL1, BLVRB, BMPR1A,
BMPR1B, BMPR2, C5, CADM2, CAMK2D, CAMKMT, CAPN2, CAPN8, CARS1, CBL, CCDC146, CCDC57, CCNK, CCNY, CD55, CDK19, CDR2, CELSR1, CFDP1, CFLAR, CHD9, CHFR, CHGB, CLHC1, CLIP2,
CLSTN1, CLTC, CLU, CMTM4, CMTM8, CNKSR3, CNNM1, CNTN1, CNTNAP3, CNTNAP3B, COG5, COL4A3, COL4A4, COMT, COQ8B, CP, CPEB2, CPNE4, CPNE8, CPSF6, CSTPP1, CUEDC1, CUL4A, CUX1, CWC25,
CYB5B, CYBRD1, CYP27C1, CYSTM1, DCP1A, DDIT3, DDX17, DDX42, DENND1A, DHX34, DIAPH2, DIS3L, DNAAF9, DNAH14, DNASE1, DNASE2, DNPEP, DOCK4, DOCK5, DPYSL2, DSCAML1, DST, DSTN, DUSP5, EAPP,
EGFR, EGR1, EHD2, EIF4G3, ELMO1, ENOSF1, ENSA, ENTPD5, EPB41L4A, EPHX1, EPRS1, ERC1, EREG, ERN1, ERRFI1, ETF1, EXOC6B, EZH1, EZR, FAM168B, FAM177A1, FBXL20, FBXO28, FBXW7, FER,
FGD6, FHIT, FIGN, FNBP1, FOCAD, FOSB, FOSL1, FOXO1, FRMD3, FRY, FXYD6-FXYD2, G3BP2, GABARAPL1, GALM, GATAD1, GBE1, GCLM, GCNT2, GDF15, GIPC1, GLS2, GNA13, GNE, GOLM1, GPRC5A,
GRAMD1B, GRB14, GRIN2B, GSPT1, GULP1, H2AC6, H2BC5, HDAC8, HDGFL3, HEATR5A, HEATR5B, HERC4, HGD, HIF1A, HIP1, HIPK2, HIVEP2, HPCAL1, HSD17B14, HSPA9, HSPG2, HUNK, ICE1, IDI1, IGF2BP1,
IGF2R, INPP5B, IP6K2, IRAK2, ITGA10, ITGAV, ITGB5, ITPR2, ITSN1, JUP, KANK1, KAT6A, KCTD20, KHDC4, KIAA0232, KIFC3, KTN1, LARP1B, LARP4B, LETMD1, LGALS12, LHFPL2, LIPH, LITAF, LMNA,
LNX1, LOXL2, LPP, LRMDA, LRP10, LRP1B, LRP5, LRP6, LRRC28, LRRFIP2, LRRK2, LSG1, LURAP1L, LXN, MAGED1, MAGI2, MAML3, MAP3K10, MAP3K14, MAST4, MBD5, MBNL1, MBNL2, MDM2, MED13,
MEGF9, MFSD11, MGLL, MIB1, MIPOL1, MKLN1, MRPS18B, MRTFA, MRTFB, MTHFD1L, MTMR2, MYO1D, N4BP1, N4BP2L2, NAPEPLD, NCOA1, NCOR1, NDUFS1, NEDD4, NF1, NFIA, NFIB, NINL, NOSTRIN, NPAS2,
NPEPPS, NPLOC4, NPRL3, NQO1, NR1D2, NR1H2, NR5A2, NRG1, NSRP1, NT5C2, NTN4, NUAK1, NUDT5, NUP160, NVL, OPHN1, OSGIN2, PACS1, PAIP2, PAQR5, PAWR, PCDH9, PCDHB16, PCED1B, PCYOX1,
PDE1C, PDSS2, PER2, PHF21A, PKN2, PLCB1, PLCE1, PLCXD3, PLD3, PLEKHA5, PLPP1, PLPP3, PMEPA1, PNKD, POC1B, PON2, PPARG, PPP2CB, PPP2R2A, PPP3CC, PPP6C, PRG2, PRKACB, PRKN, PROC,
PRXL2A, PSME4, PTGR1, PTPN3, PTPN4, PTPRK, PTPRM, QKI, QPCTL, QRICH1, RAB11FIP3, RAB2A, RAB3B, RABGAP1, RAP1GAP2, RAPH1, RASSF8, RASSF9, RBMS1, RCOR3, RERE, RERG, RFX3, RFX7, RGS17,
RICTOR, RIOK3, RNF145, RNF213, RNF217, ROBO1, RORA, RPH3AL, RPRD2, RPS6, RTN4, RUNDC1, S100A10, S100A4, SAMD12, SCAF11, SCAMP5, SCD, SCMH1, SCN9A, SDCCAG8, SEL1L3, SEMA3C, SERPINE1, SETBP1,
SFT2D2, SH2D4A, SH3KBP1, SIDT1, SKIL, SLC16A5, SLC20A1, SLC25A21, SLC2A13, SLC30A9, SLC35B4, SLC35F3, SLC38A2, SLC7A11, SLC7A5, SLC9A2, SMAP1, SMARCA1, SMC6, SMG5, SMIM14, SNX29, SNX9, SPAG1, SPINT2,
SPIRE1, SQSTM1, SREBF2, SRPX2, SSH2, STAT3, STAT5B, STAT6, STAU2, STK39, STRN, SUMF1, SUSD1, SYNGAP1, SYT1, TACC1, TAOK3, TBC1D4, TBC1D5, TBK1, TCF12, TCP11L1, TCP11L2, TFPI, TGIF1,
THSD7A, TIPARP, TM4SF20, TMCO1, TMEM117, TMEM135, TMEM63A, TMEM97, TMOD3, TMPRSS4, TMTC2, TNFSF15, TNS3, TOM1L2, TPD52L1, TPM4, TPT1, TRA2A, TRAK1, TRAPPC9, TRIM66, TRIO, TRIP4, TTF2, TXN2,
TXNRD1, UBA3, UBE2E1, UBE2H, UBE4B, UBP1, UBXN4, UEVLD, UGDH, UNC5D, USP25, USP3, USP33, USP34, USP40, UTY, VAV3, VEZT, VGLL4, VMP1, VPS13C, VPS36, VSIG10, WAC, WAPL,
WASHC5, WASL, WDFY2, WDFY3, WDPCP, WIPF2, WWOX, XBP1, XIAP, YARS2, YBX3, ZBTB35, ZCCHC7, ZER1, ZFAND6, ZFP36L1, ZKSCAN1, ZNF281, ZNF33B, ZNF394, ZNF609, ZNF644, ZNF75D, ZSWIM5, ZSWIM7

Down-regulated or lower (500):
AATF, ABCC1, ABCC2, ABI2, ABTB2, ABTB3, ACBD6, ACSL3, ACTG1, ACTN4, ADGRG6, AGAP1, AGR2, AHNAK2, AKAP12, AKAP9, AKR1C2, AKR1C3, ALDH1A1, ALDH3A1, ALDH3A2, ALDH3B1, ANP32B, ANXA4, AP1S3,
AP2B1, AP2S1, AP3B1, ARID1A, ARMC1, ASAP1, ASCC3, ASH1L, ASPM, ATAD2, ATP2A2, ATP2B1, ATP8B1, ATP9A, ATRX, ATXN7L1, B4GALT4, B4GALT5, BMP6, BPTF, BRCA1, BRI3BP, BRIP1, BRWD1, BSG,
BTBD1, CA12, CALM2, CALU, CAMK1D, CAMSAP2, CANX, CAPNS1, CAPZB, CASP8AP2, CATSPERB, CBFB, CCDC138, CCDC88A, CCND1, CCT4, CD151, CDC123, CDC42SE2, CDK6, CEACAM6, CEBPZ, CEMIP2, CENPE, CENPF,
CENPO, CENPP, CEP128, CEP152, CEP55, CERS6, CLASP1, CLDN2, CLIP1, CLPTM1, CLSPN, CMSS1, CNOT1, CNOT10, COMMD1, COP1, CORO2A, COX4I1, COX8A, COXFA4, CPLX2, CPT1A, CSGALNACT1, CTBP2, CTCF,
CTNNA1, CTSB, DBF4B, DCAF1, DCAF6, DCBLD2, DDX54, DDX56, DENND5A, DENND5B, DHDDS, DIP2C, DMPK, DNAJC16, DOCK1, DOCK10, DOCK8, DROSHA, DSG2, DUSP4, DYNC1H1, DYNC1LI1, E2F3, EDF1, EEF1D,
EEF2K, EFNA5, EGLN1, EIF3A, EIF3B, ELF2, ELP4, EMC1, EML4, ENAH, ENO1, EPB41L1, ERC2, ERI3, ESF1, EVA1C, EVL, FADS2, FAF2, FAM107B, FANCI, FCHSD2, FGD4, FLNA, FLNB,
FLVCR1, FN1, FTCDNL1, FTL, G3BP1, GABRB3, GALNT10, GAPDH, GCC2, GIT2, GLIS3, GNAI1, GNPDA1, GOLGA4, GPAT3, GPC1, GPC6, GPD2, GPS2, GRAMD1A, GRB2, GSE1, GTF2IRD1, HACD2, HADHB,
HELLS, HJURP, HNRNPF, HNRNPL, HNRNPUL1, HP1BP3, HSD17B4, HSP90AA1, HSP90AB1, HSP90B1, HSPA5, HSPB1, HUWE1, IGFBP3, IMMP2L, IMMT, IPO9, ITGA3, ITGA6, JAK1, JMJD1C, KANSL1, KCNK1, KDELR1, KDM2B,
KDM3B, KIAA0319, KIAA0319L, KIF14, KIF21A, KIF5B, KMT2A, KMT2C, KNL1, KPNB1, KRT18, KRT8, KRT81, KYNU, LAMA5, LARGE1, LDHB, LDLRAD3, LIMCH1, LOC112694756, LPGAT1, LRIF1, LRPPRC, LRRC59, MAGI3,
MAP2K2, MAP3K20, MAP4, MAP4K3, MAP7, MCM4, MCU, MECP2, MED13L, MEIS2, MELK, MGAT5, MGST1, MGST3, MICAL2, MICU1, MIS18BP1, MKI67, MLEC, MLLT3, MON2, MORC4, MPRIP, MRPL13, MTA3,
MTCL1, MTCL2, MTUS1, MUC5AC, MUC5B, MYO10, MYO1E, MYO5C, MYO9B, NBEAL1, NCAPG2, NFAT5, NFX1, NMT1, NOD1, NOL10, NOTCH3, NPM1, NRF1, NRP1, NSMCE2, NUDCD3, NUMBL, NUP107, NUP214,
NXN, OLA1, OPA3, OSBPL9, P4HB, PABPC1, PACSIN2, PAIP1, PAK4, PANK2, PAPPA, PARD3, PARK7, PARN, PARP4, PBX3, PCGF5, PDE10A, PDE3A, PDE4D, PDE7B, PDIA3, PDIA4, PDIA5, PDLIM5,
PDS5A, PEG10, PFN1, PHACTR2, PHB2, PHF14, PHF20, PHGDH, PKM, PKP4, PLCH1, PLEKHA6, PM20D1, POLA1, POLA2, POLE, POLK, POLR1A, POLR2L, PPP3CA, PPP6R3, PRC1, PRDX1, PRIM2, PRKAR2A,
PRKCA, PRKDC, PRPF40A, PRR11, PSD3, PSMA1, PSMF1, PTER, PTGES2, PUM1, PUM2, QSER1, RAB10, RAB1A, RAB27B, RABGAP1L, RAD18, RAD21, RALY, RARS1, RBFOX3, RBL1, RBM6, RBMX, RC3H1,
REPS1, REV3L, RFWD3, RHOBTB1, RHPN2, RNASE12, RNF130, RNF149, RNF19A, RNF43, RNGTT, RPL15, RPL27A, RPL29, RPLP0, RPLP1, RPLP2, RPN2, RPS12, RPS16, RPS17, RPS23, RPS24, RPS27A, RPS3,
RPS4X, RPS7, RPS8, RRBP1, RTN4RL2, RUSC2, SBNO1, SCAP, SCLT1, SEC23A, SENP6, SEPTIN7, SET, SETD5, SF3B2, SFPQ, SGMS1, SH3D19, SH3RF2, SHTN1, SIL1, SIPA1L3, SKP1, SLC12A2, SLC16A4,
SLC23A1, SLC25A12, SLC25A13, SLC2A3, SLC39A11, SLCO3A1, SLMAP, SLTM, SLX4IP, SMAD2, SMAD3, SMC4, SMG6, SND1, SNRPB, SNX8, SP3, SPAST, SPIDR, SPTBN1, SRC, SRP72, SRPK2, SRSF7, SSH1,
ST3GAL3, STIM1, STK24, STT3B, STX8, SUCLG2, SURF4, SVIL, TAF2, TBC1D22A, TBCE, TBX18, TCF7L2, TEAD1, TFAP2A, TFCP2, TFDP2, TGFBR2, THADA, THSD4, TLK2, TM4SF4, TMCC1, TMEM87A, TMSB10,
TNFRSF21, TNPO1, TNPO3, TNRC6A, TOP2A, TP63, TPI1, TPM3, TPX2, TRIM24, TRIM28, TSC22D1, TTC27, TTC7A, TUBA1C, TUBB, TUBB4B, UBE2M, UBE2Z, UBL4A, UBTF, UCHL1, UGGT1, UNC13B, UNK,
UPF2, UQCRH, URI1, USP32, USP9X, VCAN, VCL, VIM, VKORC1L1, VPS54, WDHD1, WDR33, WDR44, WDR62, WWC1, WWTR1, XPO1, XRCC5, YAP1, YWHAE, ZBTB38, ZFAND3, ZFHX3, ZNF280D, ZNF43
